Gene set: CPC011 VCAP 24H-taxifolin-(+/-)-10.0
Species: Homo sapiens
Database: Enrichr library LINCS L1000 Chem Pert
Set type: genes differentially expressed after treatment with a drug or compound
Resource: https://clue.io/

Up-regulated or higher (180):
AAGAB, ABCA5, ABCA6, ABCC2, ABI2, ACKR4, ACSBG1, ACTL7B, ADAMTS8, ADCYAP1, ADD3, ADH5, AGBL2, AIRIM, AKR1C2, ALDH6A1, AMDHD2, ANKFY1, APBA1, APBB2, APMAP, APOE, APPBP2, AQP5, ARFGAP2,
ARHGAP35, ARHGEF3, ARID5B, ATF7IP, ATP11B, ATP2A2, ATP2B1, AZI2, BAIAP2, BARX2, BBX, BCAT1, BRD3OS, BTG3, C4BPB, C5, C6orf47, CACNA1D, CACNA2D2, CALM1, CAPN6, CAPZB, CCDC144A, CCL18, CCNA2,
CCR1, CD163, CD84, CDKL1, CEBPD, CFH, CHEK1, CHEK2, CLCN7, CLINT1, CNKSR1, CORO1A, CPSF6, CPT1A, CSF2, CSNK2A1, CST8, CTBP2, CTSS, CYP2R1, DBF4, DCUN1D4, DDIT4, DGKE, DHRS2,
DIMT1, DMWD, DNAH17, DNAJC12, DNASE1L3, DNMT3L, DOCK6, DPM2, DPYSL4, DR1, DTX3, DUSP2, DYNLL1, EDEM3, EED, EFCAB11, EGFR, EHD1, EN2, EPAS1, EPB41L2, EPN2, ERG, ESRRB, EXT2,
EZH1, F11R, FADS3, FAM168B, FAM184A, FBN1, FBXO11, FERMT2, FGA, FLNA, FLT1, FN1, FOXG1, FSCN1, FZD1, GATA4, GCFC2, GJB3, GK2, GLP1R, GPR161, GRB10, GRM4, GRN, GTF2F1,
HCRTR2, HDAC1, HEXA, HLA-DMA, HLF, HLTF, HMGCS1, HNRNPDL, HPRT1, HPS1, HSD17B6, IFNA2, KARS1, KLHDC2, LOXL3, LSM14A, MARS1, ME2, MNAT1, MOG, MRM1, MTCL1, NCK2, NFE2L2, NIPSNAP1,
NKAPD1, NOL3, NOTCH1, NPRL3, NUP210, P2RY13, PAFAH1B1, PLS1, PRB1, PRDX3, PRKAG2, PROS1, PSMD9, PTPN2, PTPRB, RASGRF1, RETREG2, REX1BD, RPS6, SHTN1, SOS2, SYNE2, TOPBP1, TRAPPC11, TRAPPC6A,
ZMIZ1, ZNF451, ZSCAN18, ZSCAN2, ZWILCH

Down-regulated or lower (276):
ABHD2, ACTB, ACTR5, ADAM5, ADCK2, ADCY1, ADCY2, ADGRA2, ADGRE3, ADI1, ADM, ADSS2, AEBP1, AGGF1, AKT1, ALDH18A1, ALOX12, AMBRA1, AMD1, AMH, ANAPC5, ANGPTL4, ANKHD1, ANKLE2, ANKRD12,
ANKRD2, ANKRD34C, ANKRD36BP2, ANO10, ANPEP, ANXA2P3, ANXA3, AP1S1, APAF1, APPBP2, APRT, ARAP3, ARF1, ARF6, ARFGEF2, ARHGAP26, ARHGAP28, ARHGDIB, ARHGEF40, ARL1, ARMC8, ARMC9, ARMCX5, ARPP19, ARSB,
ARSD, ASB1, ASNS, ASS1, ATG2B, ATP2B1, ATP5MJ, ATP6V0A1, AURKA, B4GALT1, BAD, BCAP29, BCKDHB, BCL6, BLOC1S1, BTF3P11, BTN3A1, C2CD2, C6orf120, C6orf62, C7, CABIN1, CAPN2, CASP10, CASP7,
CCKBR, CCNC, CD164, CD320, CD33, CD47, CD7, CD84, CD86, CDC14A, CDC16, CDC42EP3, CDKL5, CDKN2D, CEP104, CES1, CES3, CHD9, CHIC2, CHML, CHMP6, CHRNA2, CHRNA4, CHST3, CLDN9,
CLK4, CNGB3, CNOT3, CNOT4, COA1, COBLL1, COCH, COL4A6, COL5A1, COPZ1, COX5B, COX6B1, CPLANE1, CPNE6, CPOX, CRK, CRNN, CRYBB1, CRYZ, CTTN, CUL9, CYP1A2, CYRIB, DAXX, DBN1,
DCAF6, DCAKD, DDX47, DECR2, DEGS1, DENR, DIPK2B, DLGAP1, DLX4, DPY19L2P2, DSP, DUSP3, ECPAS, EED, EFHC1, EGFR, EID1, EIF1, EIF4EBP1, ELK4, ELP1, EPHA4, ETV7, EXOSC4, FAM50A,
FCAR, FERMT2, FGF18, FGFR2, FKBP4, FOLH1, FOLR3, FOXN2, FRAT1, FRAT2, FUBP1, FXYD7, GABBR2, GABRG2, GABRR2, GART, GAS6, GAS7, GDF2, GFI1B, GK, GM2A, GMPR2, GNA11, GNAI1,
GNB3, GNPDA1, GPATCH3, GPM6B, GPX7, GRID2, GRK3, GTPBP4, GTSE1, GUCA2B, GUCY1A2, H2AC4, H2AC6, H2AC8, H2AZ2, H2BC5, HAMP, HAUS6, HESX1, HGF, HHLA1, HLA-DRA, HMGCS1, HNRNPC, HPCA,
HPGDS, IFI44L, IFRD1, IKBKE, IL17RC, IL1B, IL27RA, IREB2, ITCH, ITGB5, ITIH3, JMJD6, KAT8, KCNK15, KDSR, KIF14, KIFBP, KNOP1, LAGE3, LINC00652, LPGAT1, LSR, MACF1, MAPKAPK5, MAPRE3,
MYL9, NALF2, NOLC1, NOS2, NPHP4, NPR2, NRIP3, NUP133, OPLAH, OXCT1, PAFAH1B3, PCLAF, PIP4K2B, PLEKHH3, PPIA, PPP1R13B, PPP2R5D, PRKACA, PRPF18, PRR5, PSME2, PSMG1, PTPRC, RBM6, REEP5,
RRP12, RXYLT1, SACK1E, SMNDC1, SNCA, SNHG20, SPTAN1, STAT5B, TADA3, TEAD3, TGFBR2, TGM1, TIMM17B, TM9SF1, TNFRSF25, TPD52L2, TRAM2, TRAPPC13, TSLIG2, TSPAN4, UBE2A, UBE3B, UBE3C, WASF3, ZC2HC1C,
ZMYM2
